Organism: Homo sapiens
Source: DSigDB
Evidence: expression signature from Connectivity Map microarrays

Up in MCF7 cells (3):
- ATF3 (activating transcription factor 3)
- DDIT4 (DNA damage inducible transcript 4)
- LDHB (lactate dehydrogenase B)

Up in PC3 cells (1):
LDLR

Compound: haloperidol
